# BRD-K90826279_-666_HA1E_24.0_h_20.0_um

Organism: Homo sapiens
Source: Harmonizome dataset LINCS L1000 CMAP Signatures of Differentially Expressed Genes for Small Molecules
Set type: small molecule perturbation
Association: gene-small molecule associations by differential expression of gene following small molecule perturbation
Measurement: gene expression by L1000 assay

Increased expression (19):
CADM1 CD36 CD40 CDKN1A EIF5A FABP4 FRY HLA-DQA1 KCTD12 NEDD4L NID1 RGS5 SERPING1 SFRP1 SPARC TMEM47 TRIB3 WDTC1 ZNF91

Decreased expression (25):
- ATP6V0E1 (ATPase H+ transporting V0 subunit e1)
- BHLHE41 (basic helix-loop-helix family member e41)
- CCL2 (C-C motif chemokine ligand 2)
- CD24 (CD24 molecule)
- CD69 (CD69 molecule)
- CDC42 (cell division cycle 42)
- CFB (complement factor B)
- CXCL8 (C-X-C motif chemokine ligand 8)
- DDX3Y (DEAD-box helicase 3 Y-linked)
- IGHM (immunoglobulin heavy constant mu)
- KLK6 (kallikrein related peptidase 6)
- LCN2 (lipocalin 2)
- MAMLD1 (mastermind like domain containing 1)
- MAPKAPK5 (MAPK activated protein kinase 5)
- MGP (matrix Gla protein)
- PTPRC (protein tyrosine phosphatase receptor type C)
- RARRES1 (retinoic acid receptor responder 1)
- RBP1 (retinol binding protein 1)
- RPL26L1 (ribosomal protein L26 like 1)
- SCD (stearoyl-CoA desaturase)
- SLPI (secretory leukocyte peptidase inhibitor)
- SORL1 (sortilin related receptor 1)
- TFRC (transferrin receptor)
- TM4SF1 (transmembrane 4 L six family member 1)
- TNFAIP3 (TNF alpha induced protein 3)
